CRCGN015_MCF10A_48H:G12
Homo sapiens, Harmonizome dataset Carcinogenome Chemical Perturbation Carcinogenicity Signatures

n-nitrosopyrrolidine 11.67 um perturbation at 48 h in MCF10A (Carcinogenome)

Set type: small molecule perturbation
Association: gene-small molecule perturbation associations by differential expression of gene following small molecule perturbation
Measurement: gene expression by L1000 assay

Increased expression (5):
- PDIA5 (protein disulfide isomerase family A member 5)
- SNX11 (sorting nexin 11)
- WDR7 (WD repeat domain 7)
- RBM7 (RNA binding motif protein 7)
- TSEN2 (tRNA splicing endonuclease subunit 2)

Decreased expression (11):
- S100A8 (S100 calcium binding protein A8)
- DHRS7 (dehydrogenase/reductase 7)
- PLS1 (plastin 1)
- KRT14 (keratin 14)
- CSRP2 (cysteine and glycine rich protein 2)
- PCCB (propionyl-CoA carboxylase subunit beta)
- DYNLT3 (dynein light chain Tctex-type 3)
- PIK3C2B (phosphatidylinositol-4-phosphate 3-kinase catalytic subunit type 2 beta)
- CANT1 (calcium activated nucleotidase 1)
- VIM (vimentin)
- FEZ2 (fasciculation and elongation protein zeta 2)
